Gene set: Homolog-Selective Strategy Probe Cdk6 GSE116187 2
Species: Homo sapiens
Database: Enrichr library RNAseq Automatic GEO Signatures Human
Study: GSE116187
Set type: genes differentially expressed between conditions of a GEO RNA-seq study

Up-regulated or higher (250):
ABCC1, ACOT11, ACOX1, ACVRL1, ADAMTS14, ADAMTSL4, ADGRE2, ADGRE5, AKIRIN1, ALOX12, ALS2CL, ANO8, ANPEP, ANXA11, AP2A1, AQP3, ARAP1, ARF3, ARHGAP18, ARRDC4, ATG9A, ATN1, ATP6V1A, ATP6V1B2, B3GNT2,
B4GALT5, BACE1, BAZ2A, BCL2L2, BCL9L, BLCAP, BMF, C1RL, CALHM2, CAMK1, CAPN3, CBX6, CCDC32, CCND2, CCS, CD209, CD36, CDC42BPB, CDIPT, CDK18, CEACAM4, CFP, CHI3L1, CIITA, CITED2,
CKAP4, CLDN12, CLDN7, CLEC10A, CLN3, CNDP2, CNN2, CORO1B, CPT2, CSF1R, CSPG4, CTDSP2, CTDSPL, CTNNA1, CTSZ, CTTNBP2NL, CYFIP1, DBN1, DLG4, DNM1, DUSP6, DYRK1B, DYRK2, ENG, ENTREP3,
EPHA1, F11R, FAH, FAM167A, FAM168A, FBP1, FBRS, FCGR2A, FCGRT, FES, FGD2, FGFRL1, FGR, FLVCR2, FRMD4A, FRMD4B, FURIN, GALNT6, GANC, GBGT1, GDE1, GIPC1, GORASP1, GPRC5C, GRIN2D,
GRIP1, GYS1, H1-0, HERC2, HERPUD1, HIPK3, HNMT, HRH2, HYI, IDH1, IFFO1, IGFBP4, IL17RE, IL21R, IL6R, IL6ST, IL7R, ITGB5, KCNN4, KDM4A, KLC4, LAMB3, LAP3, LASP1, LGALS12,
LGALS3BP, LGR4, LIG3, LILRB1, LILRB2, LIMA1, LMO4, LPIN3, LPO, LYZ, MCEMP1, MMP14, MMP2, MTMR14, MXD4, MYBPH, MYO7A, NAGA, NCKAP5L, NECTIN2, NGFR, NR1H3, NRP1, OBSL1, OLFML2B,
OPN3, OTULINL, PCDHGC3, PDCD4, PDLIM2, PHLDB1, PIK3CB, PLCB2, PLCB3, PLEKHG3, PLEKHO2, PNRC1, PPARD, PPFIA3, PPFIBP1, PPP1R13L, PRAM1, PRDM1, PRKCB, PRKCD, PSRC1, PTGS1, PTPN12, PTPN14, PTPRE,
RAB31, RAB5B, RAB7B, RALGAPA2, RASGRP4, RASSF4, RCHY1, RGL1, RIN1, RNF41, RNF44, RPUSD3, SAMHD1, SCIMP, SDCBP, SEMA6B, SERPINB2, SERPINB8, SERPINH1, SESN3, SFXN3, SHTN1, SIGLEC1, SIGLEC11, SIGLEC12,
SIRPB1, SLC24A1, SLC28A3, SLC2A5, SLC35H1, SLC38A1, SLC39A1, SLC6A6, SNX33, SPAG7, SPARC, SPI1, SPR, SRC, STARD8, STAT3, STAT5A, STING1, STX4, SYNJ2BP, TAX1BP3, TEAD3, TFE3, TFEC, TGFBI,
THBD, THEMIS2, TIMP2, TLR4, TMBIM1, TMEM121B, TMEM170B, TMT1B, TNF, TNFAIP2, TPST2, TREM2, TTC23, TXNIP, UNC13B, USF1, USP36, VCL, VIM, YPEL2, ZBED11, ZBTB48, ZNF627, ZNF692, ZSWIM4

Down-regulated or lower (250):
DSCC1, RFC3, PSIP1, PAICS, CDC45, GINS2, CDCA7, ORC6, CHTF18, RFC2, FANCG, SIVA1, KNTC1, CDCA4, CIP2A, MMS22L, CHEK1, ORC1, SMC3, PCLAF, ZWINT, MSH6, CDC6, PRRG4, TK2,
ABCB10, NDC80, HLTF, TDRD7, DEK, DTL, LMNB1, RARG, SCMH1, RAD54B, ANKRD27, SLC20A1, MTHFD1, BARD1, NUSAP1, ASF1B, RAD54L, GMEB1, BAG2, ALDH1A3, VASH1, MCM7, SUZ12, RECQL4, CENPK,
MASTL, SOX4, POLA2, FANCA, RP11-424C20.2, STX3, KIF11, DDX11, CARHSP1, NUDT21, CDKN2C, DNAJC9, PALM2AKAP2, POLE, SKA1, RRM2, NCAPD3, CLSPN, NASP, RFC5, F2R, MCM10, SNRNP25, HMGB1, FIRRM,
SPC25, CHAF1B, PHF19, TICRR, PM20D2, H2AZ1, ZFTA, TIPIN, DNA2, ZNF367, TIMELESS, MIA2, SHCBP1, GINS3, RPA1, STMN1, PBK, CDCA5, RFWD3, BRIP1, EZH2, MSH2, POLD1, SMC2, DSN1,
POLD3, FBXO5, SPC24, CDK2, FANCI, DONSON, CH17-260O16.1, MYBL2, DUT, HAUS5, MPEG1, ANP32E, SLC29A1, SEC22C, RAD51D, SLBP, GPT2, DHFR, MAD2L1, PCNA, NR2C2AP, CENPM, ATAD5, POLE2, KIF15,
CD180, DNMT1, SPAG5, HMGB2, ABCA2, NCAPG2, E2F2, KLC2, WDR76, PASK, GMNN, CDK1, SLC5A6, RAD51AP1, NCAPH2, RAD51, MFHAS1, E2F7, ZNF672, HELLS, ARL6IP6, CCNA2, GPR153, RBBP8, UHRF1,
ITPR3, BLM, UBASH3B, FEN1, HACD3, CASP8AP2, MCM3, E2F1, TMEM97, TMEM106C, RMI2, RNASEH2A, TK1, MCM4, RP11-34P13.16, RANBP1, HSPH1, HSPA1B, TUBG1, PLCXD1, USP1, JPT2, DDIAS, E2F8, FIGNL1,
KIF24, USP37, CHAF1A, TRIM44, MCM6, UNG, TYMS, UBE2T, POC1A, TRIP13, RBL1, WDHD1, PKMYT1, POLA1, PSMC3IP, RFC1, FANCC, RBBP7, BCR, CASP2, ATAD2, CCNE2, GINS1, CDT1, SAMD1,
PRIM1, XRCC3, IPO5, EXO1, SIDT2, CCNE1, SKA3, LIG1, BRCA1, FOXM1, C19orf48P, ICMT, SMC1A, XRCC2, NCAPG, TTI1, CELSR2, PAQR4, NCAPH, ESCO2, POLQ, MCM5, DYNC2I2, NSD2, CDC25A,
CXCR4, FUS, SKP2, NUP155, TMPO, GINS4, TFDP1, RFC4, TONSL, RRM1, BAZ1B, NRM, MELK, SFXN1, MCM2, TOPBP1, WEE1, ZMYND19, TCF19, CENPU, CDCA7L, MCM8, TEDC2, UBR7, RASSF2
